Organism: Homo sapiens
Source: Harmonizome dataset NIBR DRUG-seq U2OS MoA Box Gene Expression Profiles
Set type: drug perturbation
Association: gene-drug perturbation associations by differential expression of gene following drug perturbation
Measurement: gene expression by RNA-seq

Increased expression (2):
- BLVRB (biliverdin reductase B)
- TMEM258 (transmembrane protein 258)

Decreased expression (1):
ARHGEF11

Gene set: BA-38-XM43_0.01uM
Dose=0.01uM, Paxilline targeting KCNMA1, KCNMB1 (Novartis, 105008)
Link: https://pubchem.ncbi.nlm.nih.gov/compound/105008
